Gene list: MSTN_DEPLETION_GDS3637_94_mouse_mature skeletal muscle
Species: Mus musculus (genes given as human orthologs)
Database: Harmonizome dataset GEO Signatures of Differentially Expressed Genes for Gene Perturbations
Study: GDS3637
Link: http://www.ncbi.nlm.nih.gov/geo/query/acc.cgi?acc=GDS3637
Set type: gene perturbation
Association: gene-gene associations by differential expression of gene A following perturbation of gene B
Measurement: gene expression by microarray

Increased expression (241):
ACCSL ACTR6 ADAM7 AGBL5 AK4 ALOX5 ANKLE1 ANO8 APEX2 AQP6 ARHGDIG ARHGEF10 ARL3 ARRDC2 ASPNAT ATP1A4 ATP5PO ATP8B3 AVPR2 B3GNT4 BCAR1 BEND6 BLOC1S6 BMS1 CA12
CA14 CALML4 CALN1 CCDC122 CCL25 CCNDBP1 CCR2 CD8B CDH4 CDIP1 CDO1 CELSR2 CEP290 CES1 CHAC1 CHRM3 CHSY3 CIDEA CIITA CISH CNFN CNNM3 COL4A6 COMTD1 COQ10A
COQ4 CPS1 CRIP3 CRYBB1 CTNNBIP1 CUX2 CUZD1 CXCL2 CYP4F22 CYTIP DACT3 DDIT4 DDX3X DERL2 DISP1 DNAH7 DNASE1 DNTT DPP6 DUOXA1 DUSP23 E2F1 EHHADH ELOVL3 ENGASE
ENOX2 EPHA1 EPPK1 EPX EXOC7 FAM174B FARP2 FASN FBXO32 FBXO36 FGG FKBP4 FLRT2 FMC1 FRZB GADD45A GADD45G GALE GAMT GATA1 GATD1 GDAP1 GHRL GPR132 GREM2
GSTM5 GTSE1 H1-2 H2BC7 H3C3 H3C8 HAP1 HK1 HOXA10 HOXB1 HPGD IGFBP5 IL12A IL15 IL17A IL20RB IL2RB IMMP1L INSIG2 JPH1 JUN KCNC3 KDELR1 KIAA1549 KLF2
KRT32 KRT36 LHX2 LOC728637 LONRF1 LRR1 LRRC18 LYPD6 LYPLAL1 MAD2L1 MAMSTR MARCHF11 MEPE MICU3 MLF1 MON1A MPZL3 MUC2 MXD3 MYBPH MYO3B NAALADL1 NAT2 NCBP2 NIPA1
NME4 NOL9 NONO NOP53 NPNT NR0B2 NRTN NTSR2 NXPH3 OCIAD2 ODC1 PAQR5 PARS2 PCBD1 PCDHB5 PIP4P2 PLA2G4E PLEKHO1 PPP1R3D PPP2R1A RALGAPA2 RBM42 RBM45 REEP6 RFNG
RHPN2 RIOK1 RNF180 RNF25 RRP15 RTKN2 SCG5 SCGB1A1 SEZ6 SH3GL2 SIK2 SLC13A4 SLC16A5 SLC22A14 SLC39A11 SLC3A1 SLC44A4 SLC6A7 SMNDC1 SNPH SORT1 SOWAHA SPMIP10 SPP2 SRBD1
STBD1 SUPT3H SUSD5 SYT9 TAFA3 TAFA4 TBX20 TCF3 TLE1 TM4SF4 TMEM232 TMEM52 TMEM87A TNFRSF1A TNFSF11 TP73 TPD52L1 TPH1 TRIM46 TRIOBP TRO TSKU TSPAN15 TTC3 TUBD1
UCP1 UNC45A USP18 VASH2 VPS13C VWC2L WBP2NL WDFY1 WNT4 WRAP53 XRCC5 YIF1A ZFP36 ZNF205 ZNF786 ZYG11A

Decreased expression (226):
ABCA6, ABTB3, ACBD7, ACE, ACVR2B, ADAM23, ADAMTS19, ADAMTS3, AHNAK2, AIMP1, ANKRD1, ANKRD35, ANPEP, ARHGAP20, ARL4D, ARMCX1, ASPRV1, AVIL, BNIP2, BRAF, BTBD17, C1QTNF2, C1R, C3, CALHM5,
CALML5, CAVIN3, CCDC3, CCNB3, CD248, CDH11, CDH3, CELSR1, CEP126, CEP170, CERCAM, CHAD, CHST10, CILP, CILP2, CIMIP2A, CLCF1, CLDN11, CLIC1, CLN5, CNPY1, COL1A1, COL1A2, COL4A5, COL5A2,
COL6A2, COL6A3, COMP, CPA3, CREB3L1, CWF19L2, CXCL10, CYC1, CYTH1, DCDC2C, DCUN1D2, DDN, DGKH, DKK3, DUSP26, EFHD1, EML3, FA2H, FBLN7, FNDC8, FOXA3, FSTL5, FXYD6, GABRB1, GDF10,
GLI2, GPSM2, HAS1, HEG1, HOXB5, HTRA1, IGSF8, IQGAP1, ISLR2, ITGBL1, KALRN, KCNAB2, KCNE4, KCNE5, KCNK16, KERA, KGD4, KLHL4, KLK10, KMT5B, KRT18, KRT25, KRT27, KRT76, KRTAP11-1,
KRTAP15-1, LACTBL1, LGALS3, LGI2, LMTK1, MAMDC2, MAN1B1, MAP2, MCOLN3, MFAP4, MFAP5, MIP, MMP20, MOCS3, MSS51, MTMR10, MYH7, MYH7B, NCKAP5, NDRG4, NDUFB3, NDUFV3, NEU2, NNAT, NPHS1,
NSF, NSUN5, NTAQ1, OGFRL1, OGN, OLFML2B, OPN1SW, ORC2, PANX1, PCSK6, PDGFRL, PERP, PGF, PIP, PITX1, PMEPA1, PMP2, POF1B, PON3, POSTN, POU2AF1, PPFIBP2, PPP1R14A, PPP2R5A, PRAMEF12,
PRL, PRR9, PRRG3, PRSS12, PTGDR2, PTH1R, RAB11FIP4, RAB32, RAB33A, RAB4B, RAD52, RALGPS2, RAMP1, RBM11, RBM43, RNASE6, RNF6, RRAD, SCN5A, SDR9C7, SEPTIN6, SERPINA11, SERPINE1, SFT2D3, SHC2,
SLC15A2, SLC2A13, SLC30A4, SLC38A12, SLC5A7, SLIT2, SLITRK4, SNED1, SNX20, SNX29, SOX18, SOX3, SRPX2, STK25, STK35, STX3, SVEP1, SYDE1, SYTL2, TAFA5, TDRD9, TECRL, TECTA, TG, TGFB1I1,
THBS4, TIMM13, TMEM100, TMEM63B, TMUB2, TNFRSF12A, TNMD, TRARG1, TSLP, TTBK2, TUBE1, TUSC3, UBE2K, UCP3, UNC5A, UROS, VMA22, VSIG4, WASF3, WDR38, ZBTB12, ZBTB32, ZCCHC14, ZNF385B, ZNF821,
ZNF846
